# venetoclax_MIA PaCa-2

Organism: Homo sapiens
Source: Harmonizome dataset Tahoe Therapeutics Tahoe 100M Perturbation Atlas
Set type: drug perturbation
Association: gene-drug perturbation associations by differential expression of gene following drug perturbation
Measurement: gene expression by RNA-seq

venetoclax perturbation in MIA PaCa-2 cell line (Tahoe Therapeutics)

Increased expression (100):
- DST (dystonin)
- TP63 (tumor protein p63)
- GBE1 (1,4-alpha-glucan branching enzyme 1)
- BIRC3 (baculoviral IAP repeat containing 3)
- HSP90AB1 (heat shock protein 90 alpha family class B member 1)
- PARP14 (poly(ADP-ribose) polymerase family member 14)
- HDAC9 (histone deacetylase 9)
- SP100 (SP100 nuclear body protein)
- STAT1 (signal transducer and activator of transcription 1)
- IFIT3 (interferon induced protein with tetratricopeptide repeats 3)
- ERRFI1 (ERBB receptor feedback inhibitor 1)
- HSP90AA1 (heat shock protein 90 alpha family class A member 1)
- ZSWIM6 (zinc finger SWIM-type containing 6)
- SPAG9 (sperm associated antigen 9)
- PRELID2 (PRELI domain containing 2)
- EPHA4 (EPH receptor A4)
- IFIH1 (interferon induced with helicase C domain 1)
- PLK2 (polo like kinase 2)
- EREG (epiregulin)
- ENO1 (enolase 1)
- DPYD (dihydropyrimidine dehydrogenase)
- NPM1 (nucleophosmin 1)
- PLSCR1 (phospholipid scramblase 1)
- INTS6 (integrator complex subunit 6)
- MYOF (myoferlin)
- GNGT1 (G protein subunit gamma transducin 1)
- SQSTM1 (sequestosome 1)
- SDC4 (syndecan 4)
- EIF2AK2 (eukaryotic translation initiation factor 2 alpha kinase 2)
- SEMA3C (semaphorin 3C)
- SLCO1B3 (solute carrier organic anion transporter family member 1B3)
- LDHA (lactate dehydrogenase A)
- ZC3HAV1 (zinc finger CCCH-type containing, antiviral 1)
- SOD2 (superoxide dismutase 2)
- GOLGB1 (golgin B1)
- MGAT5 (alpha-1,6-mannosylglycoprotein 6-beta-N-acetylglucosaminyltransferase)
- RNF213 (ring finger protein 213)
- CXCL8 (C-X-C motif chemokine ligand 8)
- SYNE2 (spectrin repeat containing nuclear envelope protein 2)
- MB21D2 (Mab-21 domain containing 2)
- MT1E (metallothionein 1E)
- RIGI (RNA sensor RIG-I)
- CADM2 (cell adhesion molecule 2)
- B2M (beta-2-microglobulin)
- RAD51B (RAD51 paralog B)
- ANKRD36 (ankyrin repeat domain 36)
- ARIH1 (ariadne RBR E3 ubiquitin protein ligase 1)
- TNS3 (tensin 3)
- ABTB2 (ankyrin repeat and BTB domain containing 2)
- MCTP1 (multiple C2 and transmembrane domain containing 1)
- ACAP2 (ArfGAP with coiled-coil, ankyrin repeat and PH domains 2)
- NAP1L1 (nucleosome assembly protein 1 like 1)
- HLA-E (major histocompatibility complex, class I, E)
- ASAP1 (ArfGAP with SH3 domain, ankyrin repeat and PH domain 1)
- CFLAR (CASP8 and FADD like apoptosis regulator)
- HILPDA (hypoxia inducible lipid droplet associated)
- ASPH (aspartate beta-hydroxylase)
- MBD5 (methyl-CpG binding domain protein 5)
- EXT1 (exostosin glycosyltransferase 1)
- DDX60L (DExD/H-box 60 like)
- SMYD3 (SET and MYND domain containing 3)
- CSMD3 (CUB and Sushi multiple domains 3)
- HOMER1 (homer scaffold protein 1)
- TTC3 (tetratricopeptide repeat domain 3)
- CANX (calnexin)
- RUNX1 (RUNX family transcription factor 1)
- HSPA8 (heat shock protein family A (Hsp70) member 8)
- BIRC2 (baculoviral IAP repeat containing 2)
- IQCJ-SCHIP1 (IQCJ-SCHIP1 readthrough)
- DNAJA1 (DnaJ heat shock protein family (Hsp40) member A1)
- KCNMA1 (potassium calcium-activated channel subfamily M alpha 1)
- HIVEP2 (HIVEP zinc finger 2)
- RPS12 (ribosomal protein S12)
- ANKIB1 (ankyrin repeat and IBR domain containing 1)
- SMCHD1 (structural maintenance of chromosomes flexible hinge domain containing 1)
- LYST (lysosomal trafficking regulator)
- SPTAN1 (spectrin alpha, non-erythrocytic 1)
- FNIP1 (folliculin interacting protein 1)
- BAZ1A (bromodomain adjacent to zinc finger domain 1A)
- SVIL (supervillin)
- EGFR (epidermal growth factor receptor)
- IMMP2L (inner mitochondrial membrane peptidase subunit 2)
- DTX3L (deltex E3 ubiquitin ligase 3L)
- BNIP3L (BCL2 interacting protein 3 like)
- LPP (LIM domain containing preferred translocation partner in lipoma)
- DOCK1 (dedicator of cytokinesis 1)
- PPP1R15A (protein phosphatase 1 regulatory subunit 15A)
- ZDHHC14 (zDHHC palmitoyltransferase 14)
- P4HA1 (prolyl 4-hydroxylase subunit alpha 1)
- ZNF638 (zinc finger protein 638)
- IFIT1 (interferon induced protein with tetratricopeptide repeats 1)
- EIF4G3 (eukaryotic translation initiation factor 4 gamma 3)
- AEBP2 (AE binding protein 2)
- VCL (vinculin)
- OSBPL8 (oxysterol binding protein like 8)
- ZBTB20 (zinc finger and BTB domain containing 20)
- NCEH1 (neutral cholesterol ester hydrolase 1)
- TRIM56 (tripartite motif containing 56)
- VPS13C (vacuolar protein sorting 13 homolog C)
- PARP9 (poly(ADP-ribose) polymerase family member 9)

Decreased expression (100):
- GAPDH (glyceraldehyde-3-phosphate dehydrogenase)
- VIM (vimentin)
- POTEF (POTE ankyrin domain family member F)
- GPRC5A (G protein-coupled receptor class C group 5 member A)
- TM4SF1 (transmembrane 4 L six family member 1)
- TXNRD1 (thioredoxin reductase 1)
- SLC38A2 (solute carrier family 38 member 2)
- SLC4A7 (solute carrier family 4 member 7)
- TMSB10 (thymosin beta 10)
- HMGA1 (high mobility group AT-hook 1)
- EGR1 (early growth response 1)
- ITGB1 (integrin subunit beta 1)
- PABPC1 (poly(A) binding protein cytoplasmic 1)
- RAI1 (retinoic acid induced 1)
- ACTG1 (actin gamma 1)
- IL1RAPL1 (interleukin 1 receptor accessory protein like 1)
- SRGAP1 (SLIT-ROBO Rho GTPase activating protein 1)
- EEF2 (eukaryotic translation elongation factor 2)
- RTN4 (reticulon 4)
- PTPN12 (protein tyrosine phosphatase non-receptor type 12)
- ZMYND8 (zinc finger MYND-type containing 8)
- CENPF (centromere protein F)
- SERPINA3 (serpin family A member 3)
- FLNB (filamin B)
- P4HB (prolyl 4-hydroxylase subunit beta)
- TMEM41B (transmembrane protein 41B)
- TOP2A (DNA topoisomerase II alpha)
- PHLDA1 (pleckstrin homology like domain family A member 1)
- APP (amyloid beta precursor protein)
- IGF2BP3 (insulin like growth factor 2 mRNA binding protein 3)
- FOSL1 (FOS like 1, AP-1 transcription factor subunit)
- MAP1LC3B (microtubule associated protein 1 light chain 3 beta)
- GPAT3 (glycerol-3-phosphate acyltransferase 3)
- SEMA3A (semaphorin 3A)
- ZFP36L1 (ZFP36 like 1 zinc finger CCCH-type)
- ADAM17 (ADAM metallopeptidase domain 17)
- TNFRSF6B (TNF receptor superfamily member 6b)
- SERPINE1 (serpin family E member 1)
- PRRC2B (proline rich coiled-coil 2B)
- SPRY4 (sprouty RTK signaling antagonist 4)
- GARS1 (glycyl-tRNA synthetase 1)
- FTH1 (ferritin heavy chain 1)
- PYGB (glycogen phosphorylase B)
- KMT2E (lysine methyltransferase 2E (inactive))
- FMNL2 (formin like 2)
- RPL35A (ribosomal protein L35a)
- RASSF8 (Ras association domain family member 8)
- HSPA5 (heat shock protein family A (Hsp70) member 5)
- UBE2E3 (ubiquitin conjugating enzyme E2 E3)
- PPP2R2A (protein phosphatase 2 regulatory subunit Balpha)
- ARHGAP5 (Rho GTPase activating protein 5)
- WASF2 (WASP family member 2)
- SLC20A1 (solute carrier family 20 member 1)
- AP2B1 (adaptor related protein complex 2 subunit beta 1)
- RBM25 (RNA binding motif protein 25)
- SMURF1 (SMAD specific E3 ubiquitin protein ligase 1)
- LOC112694756 (uncharaterized LOC112694756)
- BRD4 (bromodomain containing 4)
- FBXO11 (F-box protein 11)
- TRIP12 (thyroid hormone receptor interactor 12)
- UAP1 (UDP-N-acetylglucosamine pyrophosphorylase 1)
- TOP1 (DNA topoisomerase I)
- SRPK2 (SRSF protein kinase 2)
- SCD (stearoyl-CoA desaturase)
- POLR2A (RNA polymerase II subunit A)
- KHDRBS1 (KH RNA binding domain containing, signal transduction associated 1)
- MKI67 (marker of proliferation Ki-67)
- RABGEF1 (RAB guanine nucleotide exchange factor 1)
- TNFRSF10D (TNF receptor superfamily member 10d)
- TPM4 (tropomyosin 4)
- RAP2B (RAP2B, member of RAS oncogene family)
- GSK3B (glycogen synthase kinase 3 beta)
- EIF4A1 (eukaryotic translation initiation factor 4A1)
- WSB1 (WD repeat and SOCS box containing 1)
- THSD4 (thrombospondin type 1 domain containing 4)
- EZR (ezrin)
- SPRED2 (sprouty related EVH1 domain containing 2)
- CAPZA1 (capping actin protein of muscle Z-line subunit alpha 1)
- TNFRSF10B (TNF receptor superfamily member 10b)
- MYC (MYC proto-oncogene, bHLH transcription factor)
- MAP4 (microtubule associated protein 4)
- GCLM (glutamate-cysteine ligase modifier subunit)
- TUBB6 (tubulin beta 6 class V)
- PNISR (PNN interacting serine and arginine rich protein)
- ITGB4 (integrin subunit beta 4)
- SHC1 (SHC adaptor protein 1)
- ANKRD11 (ankyrin repeat domain 11)
- BCAR3 (BCAR3 adaptor protein, NSP family member)
- CCNL1 (cyclin L1)
- PFN1 (profilin 1)
- PKM (pyruvate kinase M1/2)
- ATN1 (atrophin 1)
- CELF1 (CUGBP Elav-like family member 1)
- TFPI (tissue factor pathway inhibitor)
- PTPRF (protein tyrosine phosphatase receptor type F)
- TAPBP (TAP binding protein)
- SMURF2 (SMAD specific E3 ubiquitin protein ligase 2)
- PRKRIP1 (PRKR interacting protein 1)
- WWTR1 (WW domain containing transcription regulator 1)
- MIS18BP1 (MIS18 binding protein 1)
